ZNF492
Homo sapiens, CM4AI KOLF21J CRISPRi Gene Perturbation Atlas, Harmonizome

Up-regulated genes (279):
TPTE, OR2D3, MS4A4E, DRC5, OR10AG1, BARX2, CYP2C18, TRA2A, LILRB3, ZNF248, USP35, ZC3H11C, SACK1E, TRIM55, GABRR2, INSM1, ADRA1B, ZNF414, ISL2, TNPO1, OSGIN1, ARHGEF26, CD80, CAMK2B, MZB1,
EVA1C, FSD1, CD28, HIGD2A, SLCO1C1, LRRC32, HSD11B1, PCDHB13, TFAP2A, TKTL1, CLEC4C, RNF5, FGF10, IL1A, ANKRD18B, SPDYE12, GREM1, RERGL, ERMN, LRRD1, HDC, NXT1, ERI3, PCDHGB7, H4C14,
EXOC1L, THRSP, AFM, NLRP14, SLC22A8, LGALS4, PRMT2, XCR1, CACNA2D4, GATD3, NFATC3, ARID1B, SPACA5, ZMYND15, SIX1, PCDHA4, PRRX1, SNX7, LOC124900192, FAM177B, TENT5D, GNS, PDYN, KRT72, TMEM132E,
FZD1, CLEC14A, TMEM236, DNAJB6, PRSS51, LOC122526780, OR52N1, SPATA31F3, KIF21A, NME9, TMEM196, LRRK1, TGFA, CPB1, REC8, PPM1L, FLNC, GRHL3, EOMES, C1QL2, PKHD1L1, BORCS6, NPIPB5, NLRP6, ALDH1A1,
PNMA6F, CXCL14, HK3, IER5L, ZNF322, CBX8, SLC22A9, ALDOB, SLC22A25, NANOGNB, ODAD1, IL1R1, LAIR1, CAPSL, RGS11, TBC1D10C, C15orf62, CD300A, TRPC5OS, SMIM28, LARGE2, SLC25A23, FZD9, F7, HRH4,
ADORA3, RSPO1, OR2AG2, TARBP1, TMEM184A, SMIM38, KLHDC1, PPIL2, CHAD, SLC6A7, GLRA3, SGPP2, HRH1, ARFGAP2, EIF2B4, KL, HAMP, TRIP10, SIRPG, TMEM139, TAL2, SLC5A1, ANGPTL8, PNLDC1, FXYD3,
GPR146, BTBD18, CLCA4, KLRF2, SAMD9, RCC1, CPA3, LINGO1, CCNA1, TSC22D1, THSD1, ZNF441, ASMT, CFB, DEFB106B, S100Z, CLEC18C, CYP27B1, APOC2, SLC28A1, NOTCH2NLB, ABLIM3, ENO4, GMNC, ASB9,
PRAP1, EPOR, S100A7, MOG, DBH, DGAT1, FBXO11, CALML6, MAP3K19, ACSBG2, MAMSTR, UTS2R, PPP1R14C, FBXO43, EXOC3L1, NLRP3, SLC28A2, KIAA0319, DYTN, EFCAB3, FAM237B, UBQLN4, C1QTNF8, TPPP3, CD22,
TMEM222, C9orf57, MAB21L3, WFDC11, SLC22A2, AWAT1, RTL9, TBC1D3I, FBXL18, SULT1C3, DNAAF3, GEN1, NRXN1, TSHR, GNGT2, GPR12, IL17D, ADAM33, LONRF3, DENND1B, ICAM2, NR1D1, SP7, CH25H, MIA,
PLIN4, TMEM31, HOPX, TMIGD2, ABHD15, CLXN, WNT9B, ARHGAP12, CASK, CFAP126, NT5C1A, NIM1K, POU4F1, NFE2, GLS2, MTMR4, SPAG16, TAPBPL, BTBD6, HTD2, PTPN22, MRLN, PPBP, AGR3, TUBA3D,
RGPD4, DCT, PICK1, LEP, CFP, RORC, LRRC37A3, GGH, LTB, ALX3, XK, CLUL1, TCF21, FPR3, DAB2, WNT16, F5, ITIH1, FOXM1, BCL2L15, GUCY2F, CRHBP, LATS1, ITGB7, LRRC3B,
KCNK4, ZMYND12, FAM186A, SSX4
